CPC008 HEPG2 6H-ncgc00182388-01-10.0
Homo sapiens, Enrichr library LINCS L1000 Chem Pert

Set type: genes differentially expressed after treatment with a drug or compound
Resource: https://clue.io/

Up-regulated or higher (54):
- AASS (aminoadipate-semialdehyde synthase)
- ABCC6 (ATP binding cassette subfamily C member 6)
- ACSL5 (acyl-CoA synthetase long chain family member 5)
- ADH5 (alcohol dehydrogenase 5 (class III), chi polypeptide)
- AHSA1 (activator of HSP90 ATPase activity 1)
- AKAP13 (A-kinase anchoring protein 13)
- ALDOB (aldolase, fructose-bisphosphate B)
- ALG12 (ALG12 alpha-1,6-mannosyltransferase)
- ALPG (alkaline phosphatase, germ cell)
- AMT (aminomethyltransferase)
- AMZ2 (archaelysin family metallopeptidase 2)
- ANK1 (ankyrin 1)
- ANKRD12 (ankyrin repeat domain 12)
- ARID1A (AT-rich interaction domain 1A)
- ARL2BP (ARF like GTPase 2 binding protein)
- ATP9B (ATPase phospholipid transporting 9B)
- B9D2 (B9 domain containing 2)
- BABAM2 (BRISC and BRCA1 A complex member 2)
- BAIAP2 (BAR/IMD domain containing adaptor protein 2)
- BNC2 (basonuclin zinc finger protein 2)
- CASKIN2 (CASK interacting protein 2)
- CCNF (cyclin F)
- CCR3 (C-C motif chemokine receptor 3)
- CD81 (CD81 molecule)
- CDHR1 (cadherin related family member 1)
- CEP97 (centrosomal protein 97)
- CHMP1B (charged multivesicular body protein 1B)
- CIB2 (calcium and integrin binding family member 2)
- CLN3 (CLN3 lysosomal/endosomal transmembrane protein, battenin)
- CNPY2 (canopy FGF signaling regulator 2)
- DAP (death associated protein)
- DDX56 (DEAD-box helicase 56)
- EGOT (eosinophil granule ontogeny transcript)
- EP300 (EP300 lysine acetyltransferase)
- EPB41L2 (erythrocyte membrane protein band 4.1 like 2)
- ERGIC3 (ERGIC and golgi 3)
- ERLIN1 (ER lipid raft associated 1)
- FERMT2 (FERM domain containing kindlin 2)
- HCG4B (HLA complex group 4B)
- HEBP1 (heme binding protein 1)
- HLF (HLF transcription factor, PAR bZIP family member)
- HLTF (helicase like transcription factor)
- HSD17B12 (hydroxysteroid 17-beta dehydrogenase 12)
- HSPH1 (heat shock protein family H (Hsp110) member 1)
- IGHM (immunoglobulin heavy constant mu)
- LOXL1 (lysyl oxidase like 1)
- MELK (maternal embryonic leucine zipper kinase)
- PKP3 (plakophilin 3)
- POLD4 (DNA polymerase delta 4, accessory subunit)
- PTK2B (protein tyrosine kinase 2 beta)
- SH3BP5 (SH3 domain binding protein 5)
- SMC1A (structural maintenance of chromosomes 1A)
- ST8SIA3 (ST8 alpha-N-acetyl-neuraminide alpha-2,8-sialyltransferase 3)
- SYNGR3 (synaptogyrin 3)

Down-regulated or lower (24):
ASCL1, ASS1, ATXN10, B3GNT3, CD164, CHERP, CUL9, DDR2, ECPAS, EMX1, GNG5, GTF2E2, IGFBP1, KCTD12, KIAA0319L, KIR3DX1, OR10J1, PDPK1, PIGF, PPP1R7, PTPRF, RNPS1, ZNF821, ZNF83
